# CPC005 HT29 6H-trichostatin a-10.0

Organism: Homo sapiens
Source: Enrichr library LINCS L1000 Chem Pert
Set type: genes differentially expressed after treatment with a drug or compound
Resource: https://clue.io/

Up-regulated or higher (52):
ADCK2 RPAIN TGM2 TNFRSF9 CEP85 HSPH1 CSTF2 DST ISG20 GUCY1B2 CREG1 MELK CCNA1 RELB HBS1L ABR GNL3L HTR5A CCDC144A LMO4 ATAD2 ARID1A ELK1 ZNF821 CRH
ALAS1 BNIP3 CLEC11A BTF3P11 DNAH3 AKAP10 COPS8 MIIP NRG1 DECR2 APOE IKBKB C6orf62 CAPN9 TRPV6 ZNF83 WASHC3 CCKBR GUCY1B1 CPA2 KIT PLS1 PRPH COPS7B H4C6
ATF4 SMG7-AS1

Down-regulated or lower (38):
ADRA1A, AHNAK, AKR1C1, ARHGAP25, ARHGEF2, ARPC2, ASMT, ATP2B1, BAHCC1, BGN, CACNA1I, CASKIN2, CDX1, CEP57, CHST3, CRIM1, CROCC, CTRB2, DAXX, DDX28, DPP6, ENOPH1, IL16, JPT2, KCND3,
LIPA, LOC100170939, METTL4, NALF2, NIPSNAP1, NOC2L, NUDT21, NUSAP1, PCM1, RPAP1, SMNDC1, TMCO1, TP53BP1
